BRD-K52075040_-666_AGS_6.0_h_44.4_um
Homo sapiens, Harmonizome dataset LINCS L1000 CMAP Signatures of Differentially Expressed Genes for Small Molecules

Set type: small molecule perturbation
Association: gene-small molecule associations by differential expression of gene following small molecule perturbation
Measurement: gene expression by L1000 assay

Increased expression (149):
- 1060P11.3
- ABCC5 (ATP binding cassette subfamily C member 5)
- ABHD4 (abhydrolase domain containing 4, N-acyl phospholipase B)
- ADM (adrenomedullin)
- AKR1B10 (aldo-keto reductase family 1 member B10)
- AKR1C1 (aldo-keto reductase family 1 member C1)
- AKR1C2 (aldo-keto reductase family 1 member C2)
- ALCAM (activated leukocyte cell adhesion molecule)
- ALDH1A3 (aldehyde dehydrogenase 1 family member A3)
- ALDH2 (aldehyde dehydrogenase 2 family member)
- ANKRD12 (ankyrin repeat domain 12)
- APOLD1 (apolipoprotein L domain containing 1)
- ARG2 (arginase 2)
- ASAP2 (ArfGAP with SH3 domain, ankyrin repeat and PH domain 2)
- ASNS (asparagine synthetase (glutamine-hydrolyzing))
- ASPN (asporin)
- ATF3 (activating transcription factor 3)
- AZGP1 (alpha-2-glycoprotein 1, zinc-binding)
- BAG3 (BAG cochaperone 3)
- BSDC1 (BSD domain containing 1)
- BTG2 (BTG anti-proliferation factor 2)
- CA2 (carbonic anhydrase 2)
- CARS1 (cysteinyl-tRNA synthetase 1)
- CBR3 (carbonyl reductase 3)
- CCN1 (cellular communication network factor 1)
- CCN2 (cellular communication network factor 2)
- CCNG2 (cyclin G2)
- CD44 (CD44 molecule (IN blood group))
- CD9 (CD9 molecule)
- CEBPG (CCAAT enhancer binding protein gamma)
- CEMIP (cell migration inducing hyaluronidase 1)
- CHAC1 (ChaC glutathione specific gamma-glutamylcyclotransferase 1)
- CHST15 (carbohydrate sulfotransferase 15)
- CLU (clusterin)
- COL9A3 (collagen type IX alpha 3 chain)
- CSRP2 (cysteine and glycine rich protein 2)
- CTH (cystathionine gamma-lyase)
- DDIT3 (DNA damage inducible transcript 3)
- DDIT4 (DNA damage inducible transcript 4)
- DNAJB1 (DnaJ heat shock protein family (Hsp40) member B1)
- DNAJB4 (DnaJ heat shock protein family (Hsp40) member B4)
- DNAJB9 (DnaJ heat shock protein family (Hsp40) member B9)
- DUSP1 (dual specificity phosphatase 1)
- DUSP5 (dual specificity phosphatase 5)
- DUSP6 (dual specificity phosphatase 6)
- EGR1 (early growth response 1)
- EMP1 (epithelial membrane protein 1)
- EPAS1 (endothelial PAS domain protein 1)
- EPCAM (epithelial cell adhesion molecule)
- EPHA2 (EPH receptor A2)
- EPRS1 (glutamyl-prolyl-tRNA synthetase 1)
- F2RL1 (F2R like trypsin receptor 1)
- F3 (coagulation factor III, tissue factor)
- FHL2 (four and a half LIM domains 2)
- FN1 (fibronectin 1)
- FOS (Fos proto-oncogene, AP-1 transcription factor subunit)
- FOSB (FosB proto-oncogene, AP-1 transcription factor subunit)
- FOSL1 (FOS like 1, AP-1 transcription factor subunit)
- G6PD (glucose-6-phosphate dehydrogenase)
- GADD45A (growth arrest and DNA damage inducible alpha)
- GADD45B (growth arrest and DNA damage inducible beta)
- GCLM (glutamate-cysteine ligase modifier subunit)
- GEM (GTP binding protein overexpressed in skeletal muscle)
- GPRC5A (G protein-coupled receptor class C group 5 member A)
- GRB10 (growth factor receptor bound protein 10)
- GULP1 (GULP PTB domain containing engulfment adaptor 1)
- HBB (hemoglobin subunit beta)
- HBEGF (heparin binding EGF like growth factor)
- HBP1 (HMG-box transcription factor 1)
- HERPUD1 (homocysteine inducible ER protein with ubiquitin like domain 1)
- HHEX (hematopoietically expressed homeobox)
- HLA-DQA1 (major histocompatibility complex, class II, DQ alpha 1)
- HMOX1 (heme oxygenase 1)
- HOXB2 (homeobox B2)
- HSPA1A (heat shock protein family A (Hsp70) member 1A)
- HSPA6 (heat shock protein family A (Hsp70) member 6)
- HSPH1 (heat shock protein family H (Hsp110) member 1)
- IER3 (immediate early response 3)
- IER5 (immediate early response 5)
- IFI27 (interferon alpha inducible protein 27)
- KCTD5 (potassium channel tetramerization domain containing 5)
- KDM3A (lysine demethylase 3A)
- KLF4 (KLF transcription factor 4)
- KRT6A (keratin 6A)
- KYNU (kynureninase)
- LARP6 (La ribonucleoprotein 6, translational regulator)
- LEF1 (lymphoid enhancer binding factor 1)
- LPAR1 (lysophosphatidic acid receptor 1)
- MAOA (monoamine oxidase A)
- MAP1B (microtubule associated protein 1B)
- MAP1LC3B (microtubule associated protein 1 light chain 3 beta)
- MAP4K4 (mitogen-activated protein kinase kinase kinase kinase 4)
- MAP7 (microtubule associated protein 7)
- MBNL2 (muscleblind like splicing regulator 2)
- ME1 (malic enzyme 1)
- MT1E (metallothionein 1E)
- MT1F (metallothionein 1F)
- MT1G (metallothionein 1G)
- MT1X (metallothionein 1X)
- MT2A (metallothionein 2A)
- MTSS1 (MTSS I-BAR domain containing 1)
- NBPF10 (NBPF member 10)
- NDRG1 (N-myc downstream regulated 1)
- NPC1 (NPC intracellular cholesterol transporter 1)
- NR4A1 (nuclear receptor subfamily 4 group A member 1)
- NR4A2 (nuclear receptor subfamily 4 group A member 2)
- OLFML2A (olfactomedin like 2A)
- PCK2 (phosphoenolpyruvate carboxykinase 2, mitochondrial)
- PCP4 (Purkinje cell protein 4)
- PDE2A (phosphodiesterase 2A)
- PDGFRL (platelet derived growth factor receptor like)
- PHLDA1 (pleckstrin homology like domain family A member 1)
- PLAU (plasminogen activator, urokinase)
- PPP1R15A (protein phosphatase 1 regulatory subunit 15A)
- PTHLH (parathyroid hormone like hormone)
- RCAN1 (regulator of calcineurin 1)
- RGS2 (regulator of G protein signaling 2)
- RND1 (Rho family GTPase 1)
- S100P (S100 calcium binding protein P)
- SAT1 (spermidine/spermine N1-acetyltransferase 1)
- SCRN1 (secernin 1)
- SELE (selectin E)
- SERPINI1 (serpin family I member 1)
- SFN (stratifin)
- SGK1 (serum/glucocorticoid regulated kinase 1)
- SHMT2 (serine hydroxymethyltransferase 2)
- SHTN1 (shootin 1)
- SIK1 (salt inducible kinase 1)
- SLC38A1 (solute carrier family 38 member 1)
- SLC38A2 (solute carrier family 38 member 2)
- SLC3A2 (solute carrier family 3 member 2)
- SLC7A11 (solute carrier family 7 member 11)
- SMAD3 (SMAD family member 3)
- SORD (sorbitol dehydrogenase)
- SQSTM1 (sequestosome 1)
- STC2 (stanniocalcin 2)
- SYBU (syntabulin)
- TARS1 (threonyl-tRNA synthetase 1)
- TFAP2A (transcription factor AP-2 alpha)
- THBS1 (thrombospondin 1)
- TMEM41B (transmembrane protein 41B)
- TPP1 (tripeptidyl peptidase 1)
- TRIB1 (tribbles pseudokinase 1)
- TUFT1 (tuftelin 1)
- TXNRD1 (thioredoxin reductase 1)
- UGDH (UDP-glucose 6-dehydrogenase)
- UPP1 (uridine phosphorylase 1)
- VEGFA (vascular endothelial growth factor A)
- ZFP36 (ZFP36 zinc finger CCCH-type)

Decreased expression (54):
CD8A, HPGD, SLC26A2, PROM1, MUC1, MAGEA6, PLK1, BCL2A1, KLK11, HES1, DAPK1, SMAD7, NREP, PLAAT4, NOP16, HEATR1, RRS1, KIF20A, RPP38, TGM2, CCNF, BAMBI, PSCA, NSG1, RRP1B,
B3GNT1, SLPI, SNRPE, MXRA7, CCNA2, RARRES1, ALOX5, SORL1, DENND2D, TNS3, RPL38, VTCN1, GSPT1, MAGEA3, TIMM9, MARCKS, ENC1, POLR1D, TGFBR3, CHI3L2, ARL6IP5, NDUFA3, FXYD5, PRSS23, ID4,
TNC, LAMB1, PUDP, RPS26
